Gene list: GSE214931 3 V 0 TEMOZOLOMIDE HUMAN
Species: Homo sapiens
Database: Enrichr library RummaGEO DrugPerturbations 2025
Study: GSE214931
Set type: genes differentially expressed after treatment with a drug or compound
Resource: https://rummageo.com/

Up-regulated or higher (577):
AAMDC, ABCC5, ABHD12, ABHD17B, ABI2, ACER3, ACP5, ACSF2, ACTA2, ACTRT3, ADAMTS7, ADORA1, AIF1L, AJM1, AK1, AKAP12, ALDH1A3, ALDH7A1, AMH, ANGPTL2, ANK1, ANKEF1, ANKRD30B, AP1S2, AP1S3,
AP2M1, AP3B2, APLF, APLP1, APMAP, APOBEC3C, APOBEC3G, APOL3, APP, APTX, AQP8, ARHGAP22, ARHGAP9, ARHGEF25, ARHGEF4, ARL10, ARL14EPL, ARL17B, ARL4C, ARPIN-AP3S2, ARPP19, ARSL, AS3MT, ATG4B, ATP6V1H,
BAHCC1, BAIAP2L1, BCL11B, BRICD5, BST2, BTG3, C12orf75, C1orf226, C1orf94, C1QTNF1, C1QTNF2, C21orf91, C22orf23, C3, C3orf38, C6orf141, C9orf50, CA3, CABYR, CADM3, CADPS, CALCOCO1, CARMIL1, CARNS1, CAVIN3,
CCBE1, CCDC63, CCL3, CCNE1, CCNG1, CD151, CD33, CD70, CD74, CD83, CDH11, CDH12, CDH13, CDH4, CDPF1, CEACAM1, CFI, CGGBP1, CH25H, CHI3L2, CLIC3, CLIP3, CMBL, CNN1, COL17A1,
COL4A6, COL8A1, COQ8A, CPNE8, CPQ, CRABP2, CREG1, CRH, CRIP2, CRLF1, CRNKL1, CSGALNACT1, CSMD2, CST3, CSTF1, CTHRC1, CTSF, CTSK, CTSV, CXCL14, CYB5R2, CYSRT1, CYTH1, DACT3, DAPK2,
DBR1, DCBLD1, DCLRE1B, DCUN1D3, DDB2, DEMA1, DERA, DGKA, DHFR2, DHRS1, DHRS3, DLX1, DLX6, DMRT2, DMRTA1, DNAJA1, DNASE1, DNER, DOCK5, DOK1, DRAXIN, DRC10, DSTN, DTX1, EBF4,
ECM1, EDA2R, EDEM2, EFEMP1, EFEMP2, EIF5A2, ELAPOR1, ELAVL2, ELOVL4, EMB, EMP2, EN2, ENPP4, ERBB3, ERI2, EVA1C, EXO5, FAHD2B, FAIM, FAM161A, FAM167A, FAR2, FATE1, FBLN2, FBN2,
FBXO22, FBXO33, FBXO44, FCHSD1, FCHSD2, FCRLA, FDPS, FDXR, FERMT1, FLRT3, FMNL3, FOCAD, FOXA1, FOXC2, FOXJ1, FOXL2NB, FOXN1, GABRE, GAGE12H, GALNT15, GATA6, GDF5, GET1, GFRA2, GIPC3,
GLIS1, GLMN, GLYAT, GMNN, GNG2, GNPTG, GOLM1, GPC2, GPER1, GPR68, GPR78, GPX1, GPX7, GREB1, GRHL1, GRM8, GTF3C5, H1-0, H2AJ, HES6, HLA-DMA, HLA-DMB, HLA-DOA, HLA-DPA1, HLA-DRB3,
HMSD, HNF1B, HOMER2, HOXB3, HOXB5, HOXB7, HOXC10, HOXC12, HOXC6, HOXD1, HOXD3, HOXD4, HRCT1, HRNR, HSD3B7, HSPB8, HYAL3, ID4, IER5, IFFO1, IFNE, IFNGR2, IGDCC4, IGFBP4, IGFBP6,
IGSF9B, INKA2, INPP1, IQCN, IRX1, ISLR, ISM1, ISYNA1, ITGA4, ITGAD, ITIH5, IVL, JAKMIP2, JCHAIN, JPT2, KATNAL2, KCNJ15, KCNN4, KIAA1217, KIAA1614, KIAA1671, KIAA1755, KIF16B, KITLG, KLF10,
KLHDC7A, KLHL9, KLK5, KPNA7, LACC1, LAMA4, LAMC2, LANCL1, LCN6, LGALS1, LGALS7B, LMCD1, LOXL3, LPXN, LRATD1, LRIF1, LRP1B, LRRC37A2, LRRFIP2, LTBP3, LYNX1, LZTS1, MACROH2A1, MAGEA10, MAGEH1,
MAMDC4, MAP3K13, MAP4K4, MAPK11, MAPRE1, MARCO, MAT1A, MATN2, MEGF6, MEIS1, MELTF, MEOX1, METTL9, MGME1, MICB, MKNK1, MLPH, MOSMO, MRAS, MS4A13, MS4A15, MSX2, MT1E, MTAP, MXRA7,
MYEOV, MYMX, MYO18B, MYO1E, MZT2A, NAGK, NBPF26, NCAPG, NDUFC2, NECTIN4, NEGR1, NENF, NFATC4, NID2, NINL, NIPSNAP3B, NKX2-2, NLRP1, NOS1AP, NOTCH2NLR, NPDC1, NREP, NSFL1C, NTNG2, NUDT1,
NUDT5, NXF3, ONECUT2, OR51B4, OSBPL10, OSGEPL1, OTOS, P2RX6, PADI1, PADI3, PALM2AKAP2, PAPPA, PAQR4, PAX6, PBX3, PCBD1, PCDHB10, PCDHB11, PCDHB13, PCDHB14, PCDHB15, PCDHB16, PCDHB5, PCDHB7, PCDHB8,
PCDHB9, PCDHGB2, PCOLCE, PDE1C, PDE6G, PDGFA, PEX5L, PFDN1, PHETA2, PIK3IP1, PITPNC1, PKIA, PKN1, PKN3, PLCD4, PLCXD2, PLEKHG3, PLPP4, PLTP, PLXNB3, PM20D1, PMEL, PMEPA1, PNMA5, PODXL2,
POLE3, POLR3F, POU2F2, POU2F3, PPIC, PPM1J, PPP1R14C, PPP2R2B, PPP2R3A, PRKAR1B, PRNP, PRR16, PRSS22, PRSS3, PSG4, PTCHD4, PTPN22, PTPN3, PXYLP1, RAB40B, RAB6B, RAB7B, RALB, RALGDS, RAMP1,
RAMP2, RARB, RASSF8, RBBP8NL, RBP1, RCCD1, RCN3, RGS16, RGS4, RIN1, RMI2, RNASE7, RNF103-CHMP3, RNF112, RNF114, RNF128, RNF149, RRM2B, RTL1, S100A10, SCAMP5, SCG2, SCN2A, SCNN1B, SDC2,
SEPTIN2, SEPTIN8, SERPINA1, SERPINE2, SETBP1, SGCA, SH3D19, SH3RF2, SH3TC2, SIGIRR, SIMC1, SIPA1L2, SIRPB1, SIRPG, SLC25A20, SLC25A24, SLC2A8, SLC38A3, SLC43A3, SLC9A7, SMAGP, SMIM3, SNAP25, SNED1, SNN,
SNRPB, SNRPD3, SNURF, SNX10, SOX4, SP6, SPARC, SPATA33, SPATS2L, SPMIP6, SPOCK1, SPTBN5, SRGAP2C, SRPK2, SRPX, SSC5D, ST3GAL5, STAM, STK38L, STMN3, STON1, STPG1, STRA6, STX17, SUSD5,
SVIL, SYBU, SYNM, TAF7, TAMALIN, TCEAL7, TCEANC2, TCF7L2, TCTN1, TEAD2, TENT5D, TESPA1, TFDP2, TFEB, TGFA, TGFBR2, TGM4, THBS2, THSD1, TIGAR, TIGD3, TM4SF18, TMEM107, TMEM169, TMEM177,
TMEM98, TMX4, TNFRSF9, TP53INP1, TPBG, TRAK2, TRANK1, TREML1, TRHDE, TRIM22, TRIM3, TRMT6, TRPS1, TSPAN10, TSPAN11, TSPAN13, TUBA1A, TUBAL3, TUSC1, TUSC3, TXNIP, UBALD2, UBE2L3, UBXN11, UCK2,
UNC5C, UXS1, VANGL2, VAX1, VKORC1, VRK2, WDFY4, WDR54, WNT3, YPEL1, YPEL3, YWHAQ, ZFP82, ZG16B, ZMAT3, ZNF160, ZNF175, ZNF185, ZNF28, ZNF528, ZNF608, ZNF654, ZNF665, ZNF677, ZNF761,
ZNF813, ZP4

Down-regulated or lower (530):
MSR1, SEH1L, PITX1, PNMA8A, DKC1, SGCZ, TNIP2, JDP2, TACR1, MAOA, ALDH3A1, CBY2, ANKMY2, FOXR2, PDGFD, SKIC3, POU4F1, YAP1, MTHFSD, ZSCAN1, ITGB4, RAB12, ALKBH8, MRPL23, CYP1B1,
INTS11, CCDC169-SOHLH2, SCN9A, TIAM2, TLK1, NAPG, METTL16, FEZF1, DRD1, ALG9, ZNF595, DRD2, ABCC11, GDI1, DCLK1, UNC5D, GTF3C6, PDE5A, CELF2, SARS2, CORIN, FOXP1, AASDHPPT, ITGBL1, S100A3,
MAGEA11, CENPV, SHTN1, CDON, SOD3, ZDHHC2, PLAGL1, FAM50B, EYA2, DLL1, FDX1, NYAP2, MDGA2, ARSJ, DDX56, MPZL3, MTUS1, MGST2, ANXA5, MAP7D2, CGAS, GSDME, NCAM2, KBTBD7, ZNF771,
EYA4, CEACAM19, G0S2, SQOR, CHI3L1, SLC5A12, CT45A1, CCDC88C, CCDC172, PLA2G4C, PRKCA, INHBB, RNF220, C6orf136, MX2, GRK3, ACSS3, ANKRD50, ZNF155, MMP3, PCDH18, PHKB, NONO, BLTP3A, POTEG,
ERAP2, EEF1A2, ABCC4, ZNF784, DLAT, LIFR, NDEL1, LNX1, ZP4, AMIGO1, NALF1, FBLN1, NUDT3, LIMCH1, FLRT2, CREB3L1, NEB, NPFFR2, NIP7, TMEM144, SLC14A1, SNX18, TMEM184C, STAT6, U2AF1L4,
SLC38A4, LOXL1, SLAIN2, LAMA1, PTPN12, WWOX, ACAD8, PTPRB, VAPA, FAM114A1, CFH, PLRG1, SEMA3E, TAF1, VAMP7, ZC2HC1C, USP46, MEOX2, TMEM178B, ST8SIA2, ARHGEF5, DCUN1D5, IGFBP2, TRPM7, GABPB2,
DPP4, ATMIN, ZNF587B, VPS4A, PRSS12, COLEC10, GPT2, RBL2, TMEM106A, TTC19, ZNF585B, TBXAS1, CIAO3, RBPJ, ULBP1, SIAH1, COL5A2, PPAN-P2RY11, KAT6B, OGT, SCUBE1, NRN1, RAB34, BUD23, AREG,
UTP4, ADGRB3, THY1, FAF1, ANGEL2, NFRKB, NETO1, TMEM47, AFG3L2, SBF2, OFD1, MARK1, RAC2, PLA2R1, EDARADD, ZNF573, RORA, DYNC2H1, CRISPLD1, ZSCAN9, C5orf22, MUC15, HMBOX1, UBE2J2, SLC7A2,
RABEP1, FIP1L1, SLC25A37, GCLC, TMEM170A, COL6A3, ARG2, IGFBP5, ROBO4, ZNF511, JUP, ADAMTSL1, S100A2, GCLM, HERC3, ADAMTS9, FMNL1, WDR59, WSB1, MSANTD4, DIRAS3, PABPC4L, KDM8, PI15, EIF5,
LLGL2, DDX19A, DAPK1, NCKAP5, TMEM216, PUSL1, ANKK1, COG8, DET1, CTTNBP2, C8orf48, GGT5, KATNIP, KBTBD11, DNAJC7, TXNDC2, TUBE1, MAP9, CWF19L2, CPE, KLHL2, ARHGAP45, RUFY1, ENO1, GPATCH4,
RTL8B, VCX, SLC37A3, TENT2, REPS1, IL6ST, TMEM26, HIPK3, TP53TG3F, SIGLEC15, ASCC2, SYNGAP1, FUCA2, ACVRL1, PPARGC1A, RAB3C, TERF2IP, SCFD2, FOXA2, STXBP2, LSM14A, ENTPD4, NAP1L5, DPY19L3, PVR,
GTF2A1, SULF2, NTRK3, GRIK4, SLX4IP, ANPEP, PDHA1, BRD9, TSR1, PRKAR2B, SH2D4A, TYW1, TRIML2, IPO7, PASD1, EIF4G3, MAN1A1, AKR1C2, SOX11, OR56A3, PRDM6, ZNF24, RGCC, UBQLNL, ATP8A1,
CD164, VPS35, MICU3, TBC1D26, PLXNC1, FOXF1, ZBTB24, LSM12, ACAA2, ZNF727, ZNF689, ZIC5, POSTN, ATRNL1, PLAU, NKAPD1, ELMO1, ENOX1, CHRM3, SMAD1, TOX4, ZNF334, PLEKHA8, PLCB1, SLC7A11,
DCPS, CASP4, GRAMD1B, SDR42E1, VAMP8, EIF1AY, RTN1, RAPGEF2, EPB41L4A, UPF3A, RNF214, CYP4F11, DMAP1, PRDX1, MED17, ELAPOR2, ADAM22, PTGR1, POU6F2, KDM5D, IGF2BP3, CDH10, DCTN4, PTEN, B3GNT9,
FRMD4B, UTY, RIOX1, ZFY, TLR6, MLKL, CT83, AZIN1, GYG2, PALLD, ATP7A, MAB21L1, SLC38A2, RNF217, AARSD1, PHF21B, ABCB1, LHX8, FAM169A, SCN1B, NRCAM, TBL1X, DAZ4, SAGE1, PAGE2,
PRXL2A, PSMD7, NEURL1, BEND7, SEMA6D, TMEM25, VCY1B, DOCK3, TAF1D, SLC39A13, KRABD2, RHOBTB3, SMNDC1, FBXO30, MAP3K14, SPRY1, SOAT1, ALPK2, KCTD7, ZRANB1, MMP1, GPR180, GSDMD, REEP1, SDHD,
EPHX4, VWA5A, NAP1L2, GALNT5, ZNHIT6, ZFP36, BTBD1, PDGFRL, XKR4, ZNF470, MLH3, ATP11A, ZNF454, TNFRSF10A, GABRG1, LPIN2, GPR158, CCDC120, DYNC1LI2, RDH10, GMFG, PSMG2, ZNF785, LYN, RHBDF1,
STK26, PPP2R1B, USP9Y, LAYN, SORL1, NEO1, BCAR3, LRCH2, GABRA2, SELENBP1, NXF2, LAMP5, SLC6A13, FAM168A, VCAM1, USP7, MEPE, NR1D2, ZBTB48, VSIG2, ERRFI1, MTG1, COL7A1, ZNF146, PRRG1,
YBX2, GNAL, QNG1, AGBL4, CUL5, NR3C2, PGRMC2, LIPC, RNF180, CDK15, COL28A1, PMM2, TDO2, FAM13A, RBM20, PPP1R9A, FBXW10B, EPS8L2, TRIM13, KCTD20, MMP12, ZNF202, POLR3K, HOMER1, ABCD4,
PTPRM, UNC13D, CNTN5, PHYKPL, ARHGAP42, SACK1G, VWA8, CACNA2D1, MSH3, ALDH2, JPH1, ZNF132, CELSR3, HS6ST3, MAFB, KYNU, POMZP3, KLRC3, USP28, MRPL30, NSUN5, LRIG3, CDCP1, BLTP1, SPART,
SLC40A1, GALC, VAT1L, TERT, PSG9, CLEC9A, DDX10, CLCA1, VPS54, DRG2, CA8, ABCC2, CDH19, ZNF780A, HEATR1, PICALM, MYL9, TCIRG1, CSGALNACT2, CD69, KMT5B, PATE3, MARK3, LAMA2, SLC12A8,
TYW1B, RASSF3, DNAJC15, ANP32A, TNFSF13B
